Organism: Homo sapiens
Source: Harmonizome dataset CM4AI KOLF21J CRISPRi Gene Perturbation Atlas
Set type: gene perturbation
Association: gene-gene perturbation associations by differential expression of gene A following perturbation of gene B
Measurement: gene expression by RNA-seq

Increased expression (196):
RAB44 SCN2B IGFL2 PPBP TXNDC2 ADRB2 PDIA2 UGT1A7 PDYN PI16 NPAP1 LOC390937 ELAVL4 DDX43 LBHD1 MS4A6E XPNPEP2 FOLR1 LILRA1 PCDHB6 PCDHB9 CASP4 THRSP CYP4F12 NCKAP1L
MS4A15 KCNE1 TBATA B3GNT8 ATOH1 OTUD6A TRIM74 CCL5 ARHGAP36 XCL1 FNDC7 SLC30A4 ADH1B GABRA6 SSTR5 MYO16 CIMIP2C ZAR1 ST6GALNAC2 HBG2 CAPN9 GPR35 GPR33 SPEM1 SLC2A7
CES4A SULT1B1 H3C14 EZHIP GARIN6 CFAP206 PLAAT4 ASDURF H3-5 STING1 MYZAP LMNTD1 NEURL3 APOBEC4 SH3TC2 LRIT3 LOC124909439 MEOX1 CYP2F1 CCDC13 PCDHB12 LSP1 TCF23 PRDM7 PRDM6
LRRC71 HAL PABPC1L2B TIMD4 ABHD12 SAA4 PCDHA6 MAS1 P2RX2 DMRT1 LRRC43 FNDC1 VHLL PRH2 LRRC32 DAW1 HS3ST6 LHX5 KRT17 OPRK1 CD177 CYTH4 NTSR2 ABHD1 CCL27
TF LCT CHI3L2 KLK12 C22orf42 NPBWR1 SAMD7 TBX1 SLCO2B1 SPATA4 AICDA PLET1 TDRD15 SLC32A1 KAZALD1 TSLP DQX1 MC5R GPR142 UBASH3A IL10RA C10orf105 FRMPD1 CLEC18B GCSAML
BPIFC GPR17 OR4M2 NLRP3 NPC1L1 ITGA8 CCDC89 GAD1 OR2H1 GH1 KCNA2 POTEI ADGRF4 PSORS1C1 APOL6 MEPE APOL4 CHRM1 EXTL3 PRPF38A ZBTB18 RAPGEFL1 AR ATP5PD KDM1A
TSACC OSBP PHKA1 MPL MTMR12 CYB5D2 IDH2 PKDCC SLC22A10 NDEL1 NOS2 BAG2 ZFR FBXL14 CXCL14 MRC1 CHST1 CLYBL NARS1 OTUD3 SPOCK3 CABLES1 GPS2 ABL2 EXO5
COG8 CDH6 MYRIP NCR3LG1 MAPK4 RIMOC1 NOXO1 KCNRG HTR1E CSMD3 AASDH DACH1 CHRM2 ZNF570 VCPIP1 GSTO1 DHRS11 SERP2 USP51 TCAF1 COMMD10

Decreased expression (117):
SCN1A, ZBTB47, ZNF284, COL9A2, EID2, ZSCAN22, NOL4, MANBAL, H3C6, ZNF415, DHCR7, ZNF443, ITGA4, IFT43, TMEM9, CCNA2, AGBL1, SPDYE2B, KCNE2, LRRIQ4, DEFB134, SLC37A2, CYP26A1, CLCN4, PRPF19,
NMUR1, NR4A3, C1orf146, NPSR1, VEGFD, GOLGA6L7, PCDHGA9, PHF11, POU2F1, PIWIL3, STXBP2, TSGA10IP, ZNF99, NTRK2, LURAP1L, PKD1L1, GPRASP3, CBX8, OGDH, PCDHGB1, INSM1, ZNF843, RASA4, AQP7, HSPB2,
ART4, CNDP1, TSLIG1, RUFY1, EXD3, ENO1, RAD51B, LDHA, RNF44, TOMM20, SLC22A31, MFAP4, PCNA, OVGP1, ST8SIA4, MROH6, TNPO1, RPS7, CAMK2G, CAPN5, NPM1, SFT2D3, POFUT4, HSPD1, RABGAP1,
COL9A1, PSMD12, PGP, GAL3ST1, MSTO1, ACBD3, ADAM19, INTS2, RAB18, THAP11, IGSF3, PNMA8C, IFITM1, EIF5, MTURN, S100A10, YWHAG, NMNAT3, UQCRFS1, AMMECR1L, BZW2, TAMM41, AHDC1, LRRC37A, NBPF8,
SLC35F1, CTPS2, PUF60, NEK6, TMEM219, ARHGEF16, CAPN3, CNTN2, LRRC8E, SUSD1, WBP4, HSP90AB1, GALNTL6, LHFPL2, MRPL1, ARL6IP4, PTGES3

Gene set: MPG
N-methylpurine-DNA glycosylase.  (NCBI Entrez Gene Database, 4350)
